BRD-K19540840_saracatinib_PC3_24_h_1.11_um
Homo sapiens, Harmonizome dataset LINCS L1000 CMAP Signatures of Differentially Expressed Genes for Small Molecules

Set type: small molecule perturbation
Association: gene-small molecule associations by differential expression of gene following small molecule perturbation
Measurement: gene expression by L1000 assay

Increased expression (21):
- 1060P11.3
- ALG8 (ALG8 alpha-1,3-glucosyltransferase)
- ANKRD10 (ankyrin repeat domain 10)
- C3 (complement C3)
- CARHSP1 (calcium regulated heat stable protein 1)
- CCR5 (C-C motif chemokine receptor 5)
- CHI3L1 (chitinase 3 like 1)
- CHN2 (chimerin 2)
- CPD (carboxypeptidase D)
- DPP4 (dipeptidyl peptidase 4)
- ETV1 (ETS variant transcription factor 1)
- GALNT7 (polypeptide N-acetylgalactosaminyltransferase 7)
- GNA15 (G protein subunit alpha 15)
- HS2ST1 (heparan sulfate 2-O-sulfotransferase 1)
- IFITM3 (interferon induced transmembrane protein 3)
- PEG3 (paternally expressed 3)
- PRR15L (proline rich 15 like)
- SPINK1 (serine peptidase inhibitor Kazal type 1)
- TIAM1 (TIAM Rac1 associated GEF 1)
- USP7 (ubiquitin specific peptidase 7)
- ZNF586 (zinc finger protein 586)

Decreased expression (38):
ABCC5, ADGRL2, AK1, BMP2, CKS2, CRYAB, CSRP2, CSTA, CXCL8, CYCS, CYP4B1, EGFR, ETS1, FSTL1, HMGCS1, IER5, IGFBP3, IGHM, IL13RA2, KRT6A, LGALS1, NTRK2, PLCB4, PLK2, RHOB,
RND3, SDC1, SERPINB3, SESN1, TAGLN2, TCF4, TFPI2, TGFA, TGFBI, TRIP6, TUBB2A, UCHL1, USP6NL
